# ZNF536

Organism: Homo sapiens
Source: CM4AI KOLF21J CRISPRi Gene Perturbation Atlas, Harmonizome

Up-regulated genes (252):
A1CF, ABCA4, ABCA9, ABCD4, ABHD1, ACER1, ACSL6, AHRR, AK5, AMIGO1, ANKRD30B, ANKRD66, APBB1IP, APLN, APOL1, APOL3, APOL4, APOL6, ARL8B, ARMC5, ARRDC5, ARSB, ASB10, ASB16, ASCL2,
ASCL5, AURKAIP1, AUTS2, AVPR1B, BAP1, BIN2, BNC1, BOD1L2, BSX, BTBD16, C10orf90, C12orf42, C3orf22, C3orf80, C7, CALCA, CAMK2A, CCDC9B, CCN5, CCNT2, CDC40, CDHR5, CFAP184, CFHR1, CH25H,
CHIC2, CHRNB3, CHST6, CIMIP2A, CIST1, CLDN14, CLEC1A, CLSTN1, COL6A5, CREB3L3, CRYAA, CTRC, CXCL12, CYP4A11, DAND5, DHH, DHX30, DIO1, DNAH14, DPEP2NB, DUOXA1, ECD, EIF4E1B, EMP3, ENPP6,
ENTPD2, EPPIN, ERFL, F7, FAAP20, FAM162B, FAM180B, FBP1, FGD2, FNDC8, FOXC2, FOXP3, FOXR1, FRZB, G2E3, GABARAP, GALNT16, GALNT9, GAS2L2, GDA, GDPD4, GHRH, GLYATL1B, GLYATL2, GMFG,
GNG13, GPR149, GPR62, GRPEL2, GSDMC, GSTT4, GUK1, GYPB, H2BC3, HAAO, HBG2, HES2, HKDC1, HLA-DPA1, HNRNPA0, HOPX, IARS2, IBSP, IER5L, IKBKB, IL10RA, IL6, IMPA2, INO80D, IP6K1,
KCNA3, KCTD4, KCTD9, KLHL24, KRTAP9-3, LAMB3, LDLRAD3, LIPN, LOC122526780, LOC124903233, LONRF2, LPO, LRRC46, LST1, LTF, MAGEB1, MAGED4B, MANBAL, MAP2, MAPK10, MC5R, MDGA1, MMP11, MRLN, MRPS26,
MUC6, NCKAP1L, NDUFB5, NEURL4, NGRN, NKX6-1, NOTUM, NPFF, NPPC, NRROS, OGFOD1, OR56B2, OR6B1, P2RX7, PATE1, PCDHGA3, PFAS, PGBD2, PHKA1, PIERCE2, PLEKHG7, PLIN1, PNLIPRP3, POPDC2, POU4F1,
PRR4, PRRC2A, PSORS1C1, RAB44, RAMACL, RASAL3, RFPL3, RHOBTB3, ROPN1L, RTL10, S100A10, S100A7, S100B, SAXO3, SBK3, SCRG1, SCRIB, SENP8, SERPINA11, SLC11A1, SLC17A8, SLC34A1, SLC38A8, SLC6A12, SLC7A7,
SLC9A3, SOWAHB, SP7, SPINK13, SPINT3, SSR3, ST6GALNAC6, STAB1, STBD1, STMND1, STX11, SUN3, SUPT4H1, TAF7L, TAS2R40, TBC1D3I, TBX5, TCERG1L, TCN1, TESPA1, TEX101, TEX19, TEX29, THTPA, TICAM1,
TIGD2, TLR1, TMEM121, TMEM132C, TMEM141, TMEM158, TMEM204, TMEM91, TMPRSS11D, TMPRSS4, TNFRSF4, TSPAN10, TSPAN19, TXLNG, TXNDC5, TXNDC8, TYR, TYRO3, UGT2B4, VCAM1, VPS13C, WNK4, ZNF234, ZNF548, ZNF559,
ZNF585B, ZNF831
